Set: MGS482 Human male biceps trained v untrained GSE28998
Species: Homo sapiens
Database: Enrichr library SysMyo Muscle Gene Sets
Study: GSE28998
Set type: genes differentially expressed in disease samples or models against controls
Resource: http://sys-myo.rhcloud.com/

Down-regulated or lower (117):
- ABRA (actin binding Rho activating protein)
- ACSS1 (acyl-CoA synthetase short chain family member 1)
- ADAMTS1 (ADAM metallopeptidase with thrombospondin type 1 motif 1)
- ADRB2 (adrenoceptor beta 2)
- AGT (angiotensinogen)
- ALPK2 (alpha kinase 2)
- ANKRD37 (ankyrin repeat domain 37)
- ANXA2P3 (annexin A2 pseudogene 3)
- AP000266.7
- ARC (activity regulated cytoskeleton associated protein)
- ARID5A (AT-rich interaction domain 5A)
- ARID5B (AT-rich interaction domain 5B)
- ARPP21 (cAMP regulated phosphoprotein 21)
- ARRDC4 (arrestin domain containing 4)
- ATP5MC2P1 (ATP5MC2 pseudogene 1)
- B4GALT5 (beta-1,4-galactosyltransferase 5)
- BAG3 (BAG cochaperone 3)
- BCAS2 (BCAS2 pre-mRNA processing factor)
- BCL3 (BCL3 transcription coactivator)
- BDNF (brain derived neurotrophic factor)
- BTG2 (BTG anti-proliferation factor 2)
- CCL2 (C-C motif chemokine ligand 2)
- CCN1 (cellular communication network factor 1)
- CEBPD (CCAAT enhancer binding protein delta)
- CITED2 (Cbp/p300 interacting transactivator with ED-rich tail 2)
- CLK1 (CDC like kinase 1)
- CRYAB (crystallin alpha B)
- CSRNP1 (cysteine and serine rich nuclear protein 1)
- CXCL2 (C-X-C motif chemokine ligand 2)
- DACT2 (dishevelled binding antagonist of beta catenin 2)
- DNAJA4 (DnaJ heat shock protein family (Hsp40) member A4)
- DNAJB2 (DnaJ heat shock protein family (Hsp40) member B2)
- DNTTIP2 (deoxynucleotidyltransferase terminal interacting protein 2)
- DOT1L (DOT1 like histone lysine methyltransferase)
- DUSP1 (dual specificity phosphatase 1)
- EGR1 (early growth response 1)
- EGR2 (early growth response 2)
- EIF4E (eukaryotic translation initiation factor 4E)
- ENAH (ENAH actin regulator)
- ERFE (erythroferrone)
- FOS (Fos proto-oncogene, AP-1 transcription factor subunit)
- FOSB (FosB proto-oncogene, AP-1 transcription factor subunit)
- FRMD3 (FERM domain containing 3)
- GADD45A (growth arrest and DNA damage inducible alpha)
- GADD45B (growth arrest and DNA damage inducible beta)
- GANC (glucosidase alpha, neutral C)
- GEM (GTP binding protein overexpressed in skeletal muscle)
- GRAMD2B (GRAM domain containing 2B)
- HBEGF (heparin binding EGF like growth factor)
- HSPA1A (heat shock protein family A (Hsp70) member 1A)
- HSPA1B (heat shock protein family A (Hsp70) member 1B)
- HSPB8 (heat shock protein family B (small) member 8)
- IER5 (immediate early response 5)
- IL18 (interleukin 18)
- JMJD1C (jumonji domain containing 1C)
- KBTBD8 (kelch repeat and BTB domain containing 8)
- KDM6B (lysine demethylase 6B)
- KIF16B (kinesin family member 16B)
- KLHL40 (kelch like family member 40)
- LIF (LIF interleukin 6 family cytokine)
- LINC01560 (long independently transcribed non-coding RNA 1560)
- LINC02874 (long independently transcribed non-coding RNA 2874)
- LMCD1 (LIM and cysteine rich domains 1)
- MAFB (MAF bZIP transcription factor B)
- MAMLD1 (mastermind like domain containing 1)
- MAP3K8 (mitogen-activated protein kinase kinase kinase 8)
- MT3 (metallothionein 3)
- MXD1 (MAX dimerization protein 1)
- MYC (MYC proto-oncogene, bHLH transcription factor)
- MYH1 (myosin heavy chain 1)
- NFIL3 (nuclear factor, interleukin 3 regulated)
- NNMT (nicotinamide N-methyltransferase)
- NOP58 (NOP58 ribonucleoprotein)
- NULL11
- OR2B6 (olfactory receptor family 2 subfamily B member 6)
- OTUD1 (OTU deubiquitinase 1)
- PDE4B (phosphodiesterase 4B)
- PLBD1 (phospholipase B domain containing 1)
- PNP (purine nucleoside phosphorylase)
- PPP1R15A (protein phosphatase 1 regulatory subunit 15A)
- PRKG1 (protein kinase cGMP-dependent 1)
- PRMT5-AS1 (PRMT5 antisense RNA 1)
- RAB15 (RAB15, member RAS oncogene family)
- RND3 (Rho family GTPase 3)
- RP11-392A14.8
- RP11-392O17.1
- RP11-517I3.2
- RP4-593H12.1
- RYBP (RING1 and YY1 binding protein)
- SEMA4C (semaphorin 4C)
- SEMA6D (semaphorin 6D)
- SERTAD1 (SERTA domain containing 1)
- SESN2 (sestrin 2)
- SGK1 (serum/glucocorticoid regulated kinase 1)
- SLC16A7 (solute carrier family 16 member 7)
- SLC38A2 (solute carrier family 38 member 2)
- SOCS3 (suppressor of cytokine signaling 3)
- SPATA4 (spermatogenesis associated 4)
- SRSF10 (serine and arginine rich splicing factor 10)
- TCIRG1 (T cell immune regulator 1, ATPase H+ transporting V0 subunit a3)
- TET3 (tet methylcytosine dioxygenase 3)
- TGIF1 (TGFB induced factor homeobox 1)
- THAP2 (THAP domain containing 2)
- THBD (thrombomodulin)
- TIPARP (TCDD inducible poly(ADP-ribose) polymerase)
- TMPRSS11D (transmembrane serine protease 11D)
- TP53BP2 (tumor protein p53 binding protein 2)
- TRA2B (transformer 2 beta homolog)
- TUBA4A (tubulin alpha 4a)
- TXNIP (thioredoxin interacting protein)
- UBE2D3 (ubiquitin conjugating enzyme E2 D3)
- UBTD1 (ubiquitin domain containing 1)
- VASN (vasorin)
- VAX2 (ventral anterior homeobox 2)
- XIRP1 (xin actin binding repeat containing 1)
- ZFP36L1 (ZFP36 like 1 zinc finger CCCH-type)
- ZFTA (zinc finger translocation associated)
